GORASP2
Homo sapiens, CM4AI KOLF21J CRISPRi Gene Perturbation Atlas, Harmonizome

Up-regulated genes (233):
ABRA, ACP4, ACTL10, AFF2, AGBL2, AGTPBP1, AMER3, ANGPTL3, ANKK1, ANKRD60, AP4B1, APOL1, ARL13A, ARL6, ART1, ASB4, ASB9, ASCL1, ASPM, ATP6V1F, B3GNT6, BSND, C10orf53, C11orf87, C8orf90,
CARD18, CATSPERH, CCDC159, CCN6, CD83, CEACAM21, CENPU, CFAP47, CFHR3, CHAD, CIMIP2B, CLCF1, CLCN1, CLDN5, CLDN9, CLRN1, CMTM5, COX14, COX4I2, COXFA4L2, CSPG4, CSRP2, CST11, CSTA, DENND4B,
DIO1, DIO3, DKK2, DNAH12, DNAJC22, DUSP29, EIF3C, ELMOD1, EMILIN1, ENDOG, ENPP7, EPG5, EPX, ERFE, ERVV-2, ERVW-1, FAIM2, FAM120C, FAM237B, FBXO47, FCRLB, FOXA1, FREM2, FSCN2, GATA2,
GC, GCK, GGA2, GJB3, GOLGA8J, GPR21, GPR26, GRHPR, GYS2, H2AC21, H3-5, HAO2, HAS1, HEXIM1, HLA-DQB1, HLX, HTR4, IBSP, ICAM2, ICAM5, IL31RA, KLRF1, KRT80, LAMP3, LAPTM5,
LBHD1, LGALS2, LGALS4, LGALS7B, LIPJ, LOX, LRRC32, LRRC61, LRWD1, LTB4R2, MAGED2, MAJIN, MARCOL, MB, MIF, MIPEP, MLIP, MPDU1, MR1, MSMP, MSX2, MYH13, MYLIP, NEU4, NFILZ,
NLRP7, NLRP9, NMUR1, NOX1, NR5A1, NSG2, NUTM2B, ODF4, OLFM4, OPTC, OR10G3, OR2D2, OR2L2, OR2T8, OR51M1, OR52E5, OR8D4, OXT, PANO1, PCDHB1, PCDHB11, PCDHB9, PDIA3, PEAR1, PECAM1,
PFN4, PIP, PIP5K1C, PLA2G2C, PLPPR5, PODN, POLDIP2, PPP1R14C, PREP, PRR20G, PTGER1, PTGFR, PTH, RAB36, RASSF6, RBBP8NL, REEP2, RFX6, RGS21, RGS22, RGS8, RHOD, RNF212, RP1, RPL32,
RPS25, RPS5, S100A11, S100B, SCRN2, SDR9C7, SEMG1, SIM1, SLC16A1, SLC22A13, SLC25A17, SLC25A47, SLC36A2, SLC5A9, SLC6A12, SMCO1, SMCO4, SMG6, SPACA1, SPATA31C2, SPO11, SRRM2, STAB2, STK25, STMND1,
STX11, TAF9, TAS2R10, TBATA, TBC1D10C, TBC1D3I, TBX20, TCERG1L, TCP11X2, TESMIN, TEX101, TLR8, TMEM121, TMEM132D, TNFRSF13B, TPT1, TRIM15, TSPAN2, TTF1, TTLL8, UBE3B, UNC5CL, VAPB, VWA3B, VWC2,
WASHC4, ZAR1, ZC3H13, ZDHHC19, ZMYND10, ZNF467, ZNF726, ZNF804A
